Set: PHA-00745360-4384
Species: Homo sapiens
Database: Harmonizome dataset CMAP Signatures of Differentially Expressed Genes for Small Molecules
Set type: small molecule perturbation
Association: gene-small molecule associations by differential expression of gene following small molecule perturbation
Measurement: gene expression by microarray

Increased expression (98):
NR2E3, GFAP, GABBR1, SAMD4A, GABARAPL1, IL12B, MAFF, TACC1, MMP25, TBX3, SPOCK2, INPP5J, MST1, DGCR8, CEACAM4, CLCA1, LYL1, HCN2, PPP2R5B, EMCN, BLTP1, GAL3ST4, VAMP1, COLQ, SLCO2A1,
GNG13, CTNNA1, HHAT, ITPR2, SULT4A1, ZNF589, SFI1, AP4S1, MATN1, POM121L2, CYTH4, CD47, PPP2R1B, NOVA2, CHRNB1, NFATC1, CPEB3, ICOSLG, CLEC2D, GPLD1, GRK4, UCHL1, GCNT2, SECTM1, IBTK,
RHBDL1, PLAAT4, FUT6, AKAP8L, KIR2DL1, SLC30A3, APC, HNRNPM, NFIB, NPHS2, IFIT1, EMID1, RRBP1, TGM1, IL18, TCF25, MMP11, IGLJ3, TP53I11, NR4A1, AKAP5, NOS1AP, SERHL2, STAB2, ZNF224,
HFE, PRSS53, GK, MAGEA12, REEP2, RAB3B, MC5R, CD58, TTLL7, PPP2CB, SLC11A1, LOXL2, BICDL1, TNFRSF25, PFKFB2, QKI, H2AC4, ATG10, RAB6B, PLCD1, ART1, BAZ2A, XYLB

Decreased expression (96):
A2M ACTA1 ADAMTS12 ADGRE3 AFF4 AOC2 ARHGEF6 BCL2A1 BMP10 BRINP2 C3 CD3D CD70 CEL CFHR4 CNTNAP1 CXCR2 DDIT3 DDX51 DEPDC5 DGCR5 DLK2 DNAJA4 EGFL7 ELAPOR1
ELSPBP1 EMP3 FAM76A FGF22 FGF23 GABRD GFI1 GMPR GNG4 GPR3 GRPR H2BC11 HEY2 HIVEP3 HOXA4 HOXC5 HS3ST3A1 HTR1F ICAM4 IFNA14 IL12RB1 ISL1 KCNS1 KIT KLF2
KRT31 LARP6 LDLRAD4 LMTK2 MADCAM1 MAPKBP1 MEFV MGC2889 MICAL1 MXRA8 MYO1F NIPSNAP3B NPPA OPLAH OXCT2 PDK4 PIGN PIPOX PRF1 PRKAA2 PSCA PTX3 PWAR5 REM1 RHBG
RPS4Y1 SAMD9 SAMSN1 SAYSD1 SEMA4D SETD1B SGCG SLC47A1 SPINK2 SSTR5 STMN3 TLN1 TM4SF5 TMEM209 TMPRSS4 USP27X USP29 VPS9D1 ZNF112 ZNF362 ZNF639
